Organism: Homo sapiens
Source: Enrichr library HDSigDB Human 2021
Set type: gene signatures collected for Huntington's disease research
Resource: https://www.hdinhd.org/

Genes (16):
- ADORA2A (adenosine A2a receptor)
- ARPP21 (cAMP regulated phosphoprotein 21)
- COL6A5 (collagen type VI alpha 5 chain)
- EGR3 (early growth response 3)
- H2AC18 (H2A clustered histone 18)
- H2AC19 (H2A clustered histone 19)
- IDE (insulin degrading enzyme)
- KRT9 (keratin 9)
- NNAT (neuronatin)
- PDE1B (phosphodiesterase 1B)
- PENK (proenkephalin)
- PLK5 (polo like kinase 5 (inactive))
- PTPN5 (protein tyrosine phosphatase non-receptor type 5)
- RNF152 (ring finger protein 152)
- SPATA31F1 (SPATA31 subfamily F member 1)
- SPATA31F2P (SPATA31 subfamily F member 2, pseudogene)

Gene list: Genes Changed In Striatum Of 4 Week Old R6/1 Vs WT GSE139847
Study: GSE139847
